# LPAR3 knockdown 96h HT29

Organism: Homo sapiens
Source: Enrichr library L1000 Kinase and GPCR Perturbations
Set type: genes differentially expressed after knockdown, knockout, mutation or overexpression of the named gene
Resource: https://clue.io/

Up-regulated or higher (300):
ABCC5, ABHD18, ABTB2, ACKR2, ACSM1, ACTG1, ADD1, AFDN, AFF4, AGGF1, AKAP17A, ANKRD34C, APPBP2, ARHGEF15, ASPSCR1, AVEN, BRSK2, BTN2A3P, BTRC, C2CD2, CALCB, CAPN11, CAPRIN2, CAT, CBFA2T2,
CBFA2T3, CCDC170, CCDC33, CDC42EP1, CEMP1, CEP164, CFAP44, CHAT, CHRNE, CHST11, CKAP5, CLEC3B, CMKLR2, CNOT4, CNOT8, CNTLN, COL19A1, COPE, CPA3, CPLX2, CREM, CRHR2, CRIPT, CROCCP3, CRX,
CRYBB1, CSF3, CSTF2, CXCL14, DDR1-DT, DELEC1, DHX34, DIDO1, DOK5, DTNB, DUSP14, DUSP21, DYM, EEF2, EGR4, EIF4H, ERF, ERGIC2, ERN1, ETS2, ETV2, ETV3, FAM224A, FAM53B, FAM8A1,
FBXL18, FBXL5, FBXW11, FETUB, FIP1L1, FLJ11292, FMO3, FN1, FOXN1, FTL, GAB1, GARNL3, GHRHR, GLB1L, GLRA1, GLRA2, GPATCH3, GPR15, GPX7, GRIK1, GTF2F2, GTF3C4, GTPBP10, GUK1, H1-1,
H4C7, H4C8, HCG4, HDGFL3, HECTD4, HHLA1, HIF3A, HLA-C, HNRNPH1, HOXA4, HOXB8, HOXD9, HSD3B2, HTR1A, HYAL4, IFNA1, IFNGR1, IFT74, IGH, IGLV1-40, IGSF1, IGSF9B, IKZF5, IL5RA, INPP4A,
IP6K2, ITGB8, JTB, KCNC3, KCTD15, KIAA0509, KLF5, KLF6, LAG3, LAMTOR5, LCOR, LIMS2, LLPH, LOC100272228, LOC389906, LRIT1, LRP10, LRP12, LUZP2, LY9, LZTS1, MAMLD1, MAP1LC3C, MAP3K9, MAPKAPK2,
MAPRE3, MEGF8, MMP25, MMRN2, MOCS1, MRNIP, MTO1, MTRF1L, N4BP3, NABP1, NLRX1, NOL12, NOTCH2NLA, NOX3, NPDC1, NPHP4, NR5A1, OBSCN, OCLN, OGT, OMP, OPRM1, OR10H2, OR2C1, OR2F1,
OR2J3, OR7A17, OR7E87P, OSTM1, P4HA1, P4HA2, PACS1, PBOV1, PCDH11Y, PDE12, PDE6A, PDPN, PHLPP1, PIK3R4, PKD1P1, PKNOX1, PLA2G2F, PLCE1, PLEKHS1, PLXNB3, PNN, PNPLA3, POU2F3, POU4F3, POU6F1,
PPIE, PPY2P, PRDM1, PRDM14, PRELID3B, PRKAB2, PRKD1, PYHIN1, QSER1, RAB6A, RAB9BP1, RACK1, RAI1, RARRES2, RASAL2, RFX1, RGS6, RNF17, RPAP1, RPL13, RPL15, RPL23AP53, RPL36, RPL7, RPRD1A,
RPS26, RRAGD, RTEL1, RWDD2A, S1PR1, SEC24D, SEC61B, SEPTIN6, SHMT1, SIGLEC9, SLC13A2, SLC25A42, SLC28A2, SLC35A5, SLC39A6, SLC6A2, SLC9A7, SLPI, SMARCA4, SMIM2, SMYD5, SNHG20, SNTG2, SOX18, SRGAP2,
ST3GAL5, STAMBP, STK32B, STX2, SUGP2, SYN2, SYNPO, TAOK2, TAS2R13, TAS2R14, TBC1D22B, TBC1D29P, TBX1, TEX13B, TFE3, TJP1, TMEM267, TMEM59L, TMLHE, TNNT2, TPRA1, TRBC2, TREH, TREX2, TRGV5,
TRIO, TRMT112, TSBP1, TTC22, TTC3, UBXN4, UCP1, USP24, USP49, VN1R1, VWA7, WNT8B, YIPF1, ZBED4, ZC3H15, ZCCHC14, ZMAT4, ZMYND8, ZNF22, ZNF227, ZNF44, ZNF614, ZNF667, ZNF675, ZNF711

Down-regulated or lower (300):
ABCC1, ACADS, ADAM20, ADTRP, AGAP2, AGO1, ALOX12P2, ALOX5, ANKFY1, ANXA5, AP3M2, ASPM, ATG12, ATOSB, ATOX1, ATP5PO, ATRAID, B4GALT3, BET1L, BIN2, BIRC2, BLCAP, BNIP3, BORCS6, BRD3,
BTBD2, C19orf53, C1orf159, C1QA, CALCRL, CAPN10, CCNT2, CD2AP, CD300C, CD4, CD68, CDC25A, CEACAM4, CHRNA10, CLN6, CLSTN1, CLSTN3, CMAHP, CMTM6, CNGB3, CNP, CNTNAP1, COL7A1, COLGALT2, COPS7B,
CPLANE2, CPSF1, CREB1, CRHR1, CSAD, CUL3, CUL5, CXCL11, DBF4, DDX1, DDX21, DDX43, DEAF1, DIO3, DNAI4, DNAJC16, DNM1L, DPEP2, DPEP3, DPM3, DPY19L1P1, DPY19L4, DSCC1, EGOT, ELK1,
EPHB2, EPS8L3, ERBB4, ERC2, ERCC2, ETF1, F10, FAM32A, FASTK, FBXO21, FBXO9, FEZF2, FKBP15, FLJ11710, FOXA2, FOXC1, GABARAPL3, GATA3, GIPR, GLUD2, GNAT1, GPR27, GPR3, GPR63, GRK3,
GSTCD, GSTT2, GSTZ1, GYPE, H2BC15, H2BC21, HADH, HADHA, HDAC4, HDAC7, HEPH, HMGXB4, HOXC8, HTR3B, IAPP, ICAM4, IFNAR1, JAK2, KAZALD1, KCNC1, KCNC4, KCNE2, KHDC4, KIAA0930, KIF3C,
KPNA1, KSR1, LAMA5, LBR, LIN28A, LOC100131825, LOC440792, LRP8, LRRC36, LSM5, LYRM1, MAIP1, MAP3K12, MAPK11, MAPT, MAST2, MED17, MEP1B, METRN, METTL5, MINPP1, MLH1, MLYCD, MOCS3, MOGAT2,
MPC2, MPPED1, MRGBP, MRM1, MRM2, MTOR, MTSS2, MTUS1, MYH11, MYO19, MYO1A, MZT2A, NACA4P, NADK, NAT1, NCF2, NCR2, NDST1, NFRKB, NIT1, NLK, NLRP2, NPAT, NPY4R, NRF1,
NSL1, NUP54, NUP98, OAZ3, ODAD2, PARP2, PCDHA2, PDCD1, PGRMC2, PHTF2, PITX3, PKDREJ, PLA2G6, PLCH1, PLEK2, PML, PMPCB, PNLIPRP2, POLR3B, POU5F1B, PPIL6, PPP1R3D, PRKAR2A, PRPSAP2, PSG9,
PSMC1, PSMC5, PSPH, PTK7, PTPN6, R3HCC1L, RAD54B, RAG1, RAN, RASA3, RASSF9, RBPJL, REEP2, RELB, RHOA, RMDN3, RNPS1, RPL19, RPL24, RPL27, RPL30, RPLP1, RRP1, RSPH6A, SAG,
SETBP1, SFRP1, SH3GLB1, SHPK, SLC10A1, SLC11A1, SLC22A4, SLC25A1, SLC25A17, SLC25A38, SLC25A44, SLC26A1, SLC35H1, SLC5A6, SLC5A7, SLC6A3, SLC6A4, SLC6A5, SLIT1, SNCG, SNRPC, SNRPD3, SOX2, SPIDR, SRSF3,
ST14, STK11, STOML2, STUM, SUCLG2, SYDE1, SYT2, TASOR2, TECPR2, TEX13A, TFAP4, TFCP2L1, TGFA, TK2, TLL2, TLR7, TM4SF5, TMEM127, TMEM184C, TMEM50A, TMSB15B, TOR1AIP1, TPT1, TRAP1, TRIM27,
TRIM46, TRIM8, TRPA1, TRPC4AP, TWF2, UBE2D1, UNC5B, UPK3B, UTP18, VCX2, VPS37A, VPS4A, VSTM4, VSX1, WDCP, WDR12, WNT11, ZCCHC10, ZFTRAF1, ZNF16, ZNF287, ZNF3, ZNF395, ZNF408, ZNF813
